Organism: Homo sapiens
Source: Harmonizome dataset CM4AI KOLF21J CRISPRi Gene Perturbation Atlas
Set type: gene perturbation
Association: gene-gene perturbation associations by differential expression of gene A following perturbation of gene B
Measurement: gene expression by RNA-seq

Increased expression (257):
UPK3A, CLEC19A, VSTM2A, MUC5B, AIFM3, FETUB, OLIG1, XCL1, NEU4, SFXN3, C19orf38, OR52E8, TMEM151A, LYST, ABCC3, INHBA, CD96, NYAP2, USP26, AKR7L, GPR52, OR52H1, SERPINA10, OR52A5, TRIM17,
C11orf87, PTGFR, THRSP, LGALS4, LGALS2, MYO1A, SPHK1, ATP1A4, PODNL1, RPH3A, KCNU1, EVPL, CFAP53, CCDC83, PTGS2, CAPS, TRPV6, SPNS2, PARP10, TTLL9, TRIM42, NPIPA3, WNT8A, SPINK14, LRRC61,
OXT, ATOH8, ANXA2R, GJA9, DUSP13B, HAO2, LINGO3, ALX4, APOBEC3H, ADRB1, TMEM40, WNT16, DYNLRB2, GATA3, PARVG, KL, SPATS1, MISP3, C20orf204, ACP7, UBE2L5, CFAP157, CPLANE2, PIERCE2, CFAP119,
SMIM38, SMIM36, H3-5, VSIR, FAM107A, ZNF688, ROPN1, TUBA3E, C1orf87, PRB2, CAPN11, SLFN14, FAM170A, RS1, PTTG2, ELAVL4, PLCXD3, NTRK2, NXPE2, AKR1D1, PABPC1L2A, VCX3B, GTSF1, CCR3, SLC12A5,
MIP, TLR3, C1orf162, SCRT2, CYP3A4, CBLN3, MYT1L, DUOX2, P2RY13, CCL15, ISL2, ISL1, TEKT5, PRF1, P2RX2, SIAH3, EGR4, CABP7, TTBK1, TIGIT, CPZ, ZNF843, CASS4, ALDH1L1, UFSP1,
MYF6, APBB1IP, HPX, SLC52A1, GCOM1, COX6A2, QNG1, UBQLNL, HCRT, RANBP3L, SYN2, MRLN, RFPL1, CCDC27, FAM209B, ENTPD3, TTC9B, KCNK3, CTF1, SCGB1A1, ECM1, HOGA1, ADRA1D, PPP1R3A, KCTD4,
MMP10, TCN1, WNT10B, PCSK1, ADAM18, CEACAM20, ZC3H11B, DMRTB1, CD226, IRX5, CFP, CLEC2L, ITGAL, CYP3A43, GPNMB, CHIT1, MXRA5, MAPK15, AOC3, SCNN1D, NTN5, RERGL, UBXN10, TCAP, RIBC1,
LAMB3, LGALS14, CD80, ZBED6, SYTL3, GOLM2, RNF212B, C3orf49, NPM2, USP53, SLIT1, RIMOC1, SERPINE2, MIEF2, EBF1, H3C1, PNPLA7, AOC2, IFIT5, WSB2, STARD5, RAB27B, TMC8, HCLS1, TMEM200A,
SNRPG, FANCD2OS, SKIDA1, RBM12B, RPLP0, C16orf96, PIGL, NCAPH2, KCNN1, NCMAP, ZNF57, ICE1, DIABLO, RARS1, PFN1, HAX1, KATNB1, ZNF333, TRAM1, TACR1, TSLIG2, ZNF280C, MMP9, MPHOSPH8, DACH1,
PTPN13, PCSK6, CCNB1, ZNF746, KRT8, SOCS4, XPO4, DLG4, PPP1R8, SMARCA4, VPS33B, NUP188, ASAP2, CFAP95, TRO, CYC1, SH3GL2, ZNF91, RBKS, TESC, HMBOX1, MARCHF3, CIAO2A, PPP1R10, RGMB,
PHF19, SNX25, POLR2K, CCDC180, SV2B, NCAPH, FLVCR1

Decreased expression (118):
MYO15A SLC44A4 TRIL ZNF468 ZNF319 CD37 ZSCAN20 OTOA JAG2 IGSF23 NPB AKAP6 PMP22 NPIPB6 AGT SPON2 LRRIQ4 TMC2 OAF ZNF404 PANX2 HCN4 CCDC194 M1AP MOG
PLCD4 CRYBA4 DND1 NXPH4 FLACC1 RAI2 SLA DEUP1 OR2F1 ADAMTSL2 CCDC73 BHMT ZCCHC12 ARHGEF16 TRPV4 GLA SVIL ZC3HAV1L TMED5 RTN1 GVQW3 NDUFAF6 TBC1D9 MUC12 MYO9B
CACUL1 CD46 DGKI SDHC ACY1 PROS1 DOCK6 PRXL2B ATP4A MNS1 RNPS1 EBPL SH3BGRL ARSL HIP1R ZBTB6 PRMT9 FXYD5 UCK1 RNF217 ERP29 ANAPC4 GDF3 FAM227A TMEM87A
B3GAT2 ZFP36L2 DPPA4 DMXL2 RCBTB1 FGF19 GPR18 CCDC74B ADAM32 KIRREL2 TGFB2 AKT3 TMPRSS9 ARMH4 HLA-F NANOGP8 ONECUT2 CCDC40 SLC2A1 BIN1 GNAZ FNTA METTL17 SACK1E TTC33
ARHGEF9 APTX KDM3B MB21D2 TRAPPC6B CHD9 C8orf76 PTK2B DCAF6 TBXAS1 COX7B POLR2E XPO7 DGKD TLE1 GSDMD MED12L ACTN1

Gene set: PRC1
protein regulator of cytokinesis 1. This gene encodes a protein that is involved in cytokinesis. The protein is present at high levels during the S and G2/M phases of mitosis but its levels drop dramatically when the cell exits mitosis and enters the G1 phase. It is located in the nucleus during interphase, becomes associated with mitotic spindles in a highly dynamic manner during mitosis, and localizes to the cell mid-body during cytokinesis. This protein has been shown to be a substrate of several cyclin-dependent kinases (CDKs). It is necessary for polarizing parallel microtubules and concentrating the factors responsible for contractile ring assembly. Alternative splicing results in multiple transcript variants. [provided by RefSeq, Jun 2012] (NCBI Entrez Gene Database, 9055)
